cefazolin-3686
Homo sapiens, Harmonizome dataset CMAP Signatures of Differentially Expressed Genes for Small Molecules

Set type: small molecule perturbation
Association: gene-small molecule associations by differential expression of gene following small molecule perturbation
Measurement: gene expression by microarray

Increased expression (100):
- ALDH1B1 (aldehyde dehydrogenase 1 family member B1)
- POU3F4 (POU class 3 homeobox 4)
- ZSCAN32 (zinc finger and SCAN domain containing 32)
- PIK3CD (phosphatidylinositol-4,5-bisphosphate 3-kinase catalytic subunit delta)
- RAB5C (RAB5C, member RAS oncogene family)
- DUX1 (double homeobox 1)
- ZBTB7A (zinc finger and BTB domain containing 7A)
- KPLCE (KPRP N-terminal and LCE C-terminal like protein)
- CFAP410 (cilia and flagella associated protein 410)
- GFER (growth factor, augmenter of liver regeneration)
- PER2 (period circadian regulator 2)
- PYY (peptide YY)
- TTLL5 (tubulin tyrosine ligase like 5)
- SIX3 (SIX homeobox 3)
- PCDHB13 (protocadherin beta 13)
- LDAH (lipid droplet associated hydrolase)
- TBL1Y (transducin beta like 1 Y-linked)
- TNFRSF13B (TNF receptor superfamily member 13B)
- CIB2 (calcium and integrin binding family member 2)
- ADAM23 (ADAM metallopeptidase domain 23)
- TFEB (transcription factor EB)
- LIPE (lipase E, hormone sensitive type)
- EGFR (epidermal growth factor receptor)
- FN1 (fibronectin 1)
- WIZ (WIZ zinc finger)
- NME5 (NME/NM23 family member 5)
- SOHLH2 (spermatogenesis and oogenesis specific basic helix-loop-helix 2)
- CEMIP (cell migration inducing hyaluronidase 1)
- IFT140 (intraflagellar transport 140)
- DOCK9 (dedicator of cytokinesis 9)
- SPRR2B (small proline rich protein 2B)
- BTN2A3P (butyrophilin subfamily 2 member A3, pseudogene)
- ICA1 (islet cell autoantigen 1)
- TRIM3 (tripartite motif containing 3)
- UGT2B15 (UDP glucuronosyltransferase family 2 member B15)
- PVR (PVR cell adhesion molecule)
- CNGB3 (cyclic nucleotide gated channel subunit beta 3)
- CFH (complement factor H)
- FSCN3 (fascin actin-bundling protein 3)
- CYP2D6 (cytochrome P450 family 2 subfamily D member 6 (gene/pseudogene))
- NFKBIB (NFKB inhibitor beta)
- WTAP (WT1 associated protein)
- CTNS (cystinosin, lysosomal cystine transporter)
- CCDC186 (coiled-coil domain containing 186)
- NDRG2 (NDRG family member 2)
- AKAP8L (A-kinase anchoring protein 8 like)
- SPTBN1 (spectrin beta, non-erythrocytic 1)
- TRAF4 (TNF receptor associated factor 4)
- TNFRSF25 (TNF receptor superfamily member 25)
- MYO9B (myosin IXB)
- NHLH1 (nescient helix-loop-helix 1)
- PAPOLG (poly(A) polymerase gamma)
- PNMA3 (PNMA family member 3)
- CHI3L2 (chitinase 3 like 2)
- HGF (hepatocyte growth factor)
- IL32 (interleukin 32)
- CIDEB (cell death inducing DFFA like effector b)
- HOXA3 (homeobox A3)
- SHOX2 (SHOX homeobox 2)
- CCDC57 (coiled-coil domain containing 57)
- UCHL1 (ubiquitin C-terminal hydrolase L1)
- CD8B (CD8 subunit beta)
- C3 (complement C3)
- LAIR2 (leukocyte associated immunoglobulin like receptor 2)
- EIF4EBP2 (eukaryotic translation initiation factor 4E binding protein 2)
- KRT85 (keratin 85)
- SERPINB3 (serpin family B member 3)
- CLPS (colipase)
- TSPY1 (testis specific protein Y-linked 1)
- CD58 (CD58 molecule)
- ATP6V0A1 (ATPase H+ transporting V0 subunit a1)
- CCDC170 (coiled-coil domain containing 170)
- KIF25 (kinesin family member 25)
- CEBPD (CCAAT enhancer binding protein delta)
- TULP1 (TUB like protein 1)
- TAS2R1 (taste 2 receptor member 1)
- MAST2 (microtubule associated serine/threonine kinase 2)
- SH2D3A (SH2 domain containing 3A)
- NAB2 (NGFI-A binding protein 2)
- EPHA5 (EPH receptor A5)
- ZIC3 (Zic family zinc finger 3)
- FGFR4 (fibroblast growth factor receptor 4)
- IL1RN (interleukin 1 receptor antagonist)
- UBR4 (ubiquitin protein ligase E3 component n-recognin 4)
- IGFBP7 (insulin like growth factor binding protein 7)
- UBE2B (ubiquitin conjugating enzyme E2 B)
- RANBP3 (RAN binding protein 3)
- KLHL18 (kelch like family member 18)
- MYH2 (myosin heavy chain 2)
- NTF3 (neurotrophin 3)
- KRT2 (keratin 2)
- TBX1 (T-box transcription factor 1)
- OSBP2 (oxysterol binding protein 2)
- WAS (WASP actin nucleation promoting factor)
- TSC2 (TSC complex subunit 2)
- SLC1A6 (solute carrier family 1 member 6)
- OVOL1 (ovo like transcriptional repressor 1)
- LMTK1 (lemur tail kinase 1)
- ZZEF1 (zinc finger ZZ-type and EF-hand domain containing 1)
- TRIM29 (tripartite motif containing 29)

Decreased expression (96):
ADGRE2, AGMAT, ALPK3, ALPP, ANKH, APBB1, APH1B, ARPIN, BDKRB1, BTBD8, CA9, CCNO, CD70, CDHR2, CLEC4E, CNTLN, CORO1A, CPZ, CYP26B1, DNAJA4, DNAJC17, ETV6, FAM110B, FLJ21369, FLJ22184,
FRS3, GABRB2, GLS2, GNA13, GNAT2, GNG7, GNL3LP1, GPR3, GRAMD1C, H2AC14, H2AC18, H2BC11, HDAC11, HLA-J, HOXA2, HOXB9, HOXC11, IDI2-AS1, IFI6, IGFLR1, IQCC, IQSEC2, IRAK4, KLHL36, LHPP,
LIMD2, LIME1, LMO7, MED15, MEFV, MEGF8, MFGE8, MNX1, NEK11, OR12D2, OR1D2, PGP, PGPEP1, PICK1, PIGQ, PLEKHB1, PODNL1, POMT1, PPP2R3B, PTGS2, PWAR5, RASL11B, RGCC, RHBDD3, RHOBTB2,
RNF122, RNF2, RPRM, SCUBE3, SH3GLB2, SLC20A2, SLC25A28, SPTBN2, SYNGR3, TFCP2L1, TMSB15A, TNFSF12, TRPV6, VASH1, VGLL3, ZBTB22, ZFP30, ZNF350, ZNF415, ZNF639, ZNF667
